Organism: Homo sapiens
Source: CM4AI KOLF21J CRISPRi Gene Perturbation Atlas, Harmonizome

Up-regulated genes (195):
FITM1, RAPSN, NMUR2, EARS2, SLCO3A1, KCNIP3, CPB1, TMPRSS4, NFASC, MAPK8IP2, AGTR1, ADAMDEC1, HCRT, GIGYF2, TTC16, NCR3, TRPM2, MNX1, TEKT4, XIAP, LOC124903233, OR13A1, PRDM16, DKK1, ROS1,
UNC45B, LRRC26, SFTA2, OAS2, GRAP2, TMC3, DVL2, OTOP1, CYB5B, NRN1, DFFA, TRIM60, MGP, MLC1, AIPL1, ZNF467, ORC2, MYO10, CAPN14, C10orf67, SEPTIN11, SPDEF, KLHL33, LHX5, OPRK1,
GPD1, YIPF7, LY6K, DYDC2, ELK1, UIMC1, SAMD11, FYB2, STX11, OTOP3, TAS1R1, C11orf16, ERP27, ERVH48-1, ASGR2, CES4A, AGL, GSTT2, ANGPTL8, SPACA7, NHERF4, CALML6, LPO, NXPH3, VSIR,
SLC2A2, PPP1R3F, ALOXE3, CCT7, SBSN, SLC25A15, C9orf152, MEIOSIN, SLC25A14, SPMIP1, PTGER3, PRR4, OR6B3, ERVFRD-1, STPG3, SMIM10L2B, PAX3, MMP12, NAA11, CHRND, MOV10L1, F2RL3, P2RX1, NUTM2A, SAG,
GPR12, REELD1, RNF17, ACOT1, GALR2, FAM90A1, CXorf65, PHYHIPL, ASB5, SLC7A4, PCDHB11, AKNAD1, CCR6, PODN, MTERF1, ANKRD30B, LRRC32, SMCO3, PCDHGA3, ZHX1, MECP2, WNT11, TUBB8B, DNAJC22, KBTBD7,
HMGXB3, ZP1, TPP1, MYB, GCM1, IZUMO1, CGREF1, ETV6, TSGA13, TRIM75, NHLRC4, ADGRD1, ITGB3, RMDN3, IL5, SPATA9, PRRT1B, VANGL1, PBRM1, SMCP, SLC22A24, GIMAP8, CDKN2B, AQP7B, CEP83,
PLEKHS1, ABCA4, CEACAM6, IGSF23, ATXN2, PSMD12, TFEC, SERF1A, DYRK3, BTC, CDC25B, EFCAB9, FGF21, TAS2R19, SSBP1, FGG, RASGRP3, FNDC8, NUGGC, FBXL8, PHF24, FCN1, SLC36A2, SSX3, IL12A,
JARID2, ETNPPL, PRSS33, TGM3, SLC7A13, ADH1B, PAX6, CCR9, C2CD4A, TMPRSS6, CRYGN, BIRC7, PI16, GOLGA6L4, TCEA3, PKP2, OLIG3, SLITRK1, KCNE1, KLK2

Silenced gene: PLPPR3
